Organism: Homo sapiens
Source: Harmonizome dataset Tahoe Therapeutics Tahoe 100M Perturbation Atlas
Set type: drug perturbation
Association: gene-drug perturbation associations by differential expression of gene following drug perturbation
Measurement: gene expression by RNA-seq

Increased expression (100):
- DDX1 (DEAD-box helicase 1)
- GAPDH (glyceraldehyde-3-phosphate dehydrogenase)
- HSP90AA1 (heat shock protein 90 alpha family class A member 1)
- RPL23 (ribosomal protein L23)
- EIF1 (eukaryotic translation initiation factor 1)
- HSP90AB1 (heat shock protein 90 alpha family class B member 1)
- VIM (vimentin)
- RPS6 (ribosomal protein S6)
- B2M (beta-2-microglobulin)
- PTMA (prothymosin alpha)
- RPS3 (ribosomal protein S3)
- AKAP12 (A-kinase anchoring protein 12)
- MAP1B (microtubule associated protein 1B)
- RACK1 (receptor for activated C kinase 1)
- RPL19 (ribosomal protein L19)
- RPLP0 (ribosomal protein lateral stalk subunit P0)
- RPS12 (ribosomal protein S12)
- KTN1 (kinectin 1)
- RPL36 (ribosomal protein L36)
- RPL37A (ribosomal protein L37a)
- TLE4 (TLE family member 4, transcriptional corepressor)
- RPLP1 (ribosomal protein lateral stalk subunit P1)
- PKM (pyruvate kinase M1/2)
- FTL (ferritin light chain)
- RPS27 (ribosomal protein S27)
- TMSB10 (thymosin beta 10)
- RPS8 (ribosomal protein S8)
- RPL26 (ribosomal protein L26)
- FAM107B (family with sequence similarity 107 member B)
- TRIO (trio Rho guanine nucleotide exchange factor)
- TBX2 (T-box transcription factor 2)
- RPL27 (ribosomal protein L27)
- PABPC1 (poly(A) binding protein cytoplasmic 1)
- HSPD1 (heat shock protein family D (Hsp60) member 1)
- RPL35A (ribosomal protein L35a)
- IFI16 (interferon gamma inducible protein 16)
- RPL30 (ribosomal protein L30)
- RPS19 (ribosomal protein S19)
- MATR3 (matrin 3)
- GNAS (GNAS complex locus)
- PPFIBP1 (PPFIB scaffold protein 1)
- RPL12 (ribosomal protein L12)
- RPL17-C18orf32 (RPL17-C18orf32 readthrough)
- RPS17 (ribosomal protein S17)
- RPLP2 (ribosomal protein lateral stalk subunit P2)
- S100A6 (S100 calcium binding protein A6)
- ITPRID2 (ITPR interacting domain containing 2)
- EEF2 (eukaryotic translation elongation factor 2)
- DSTN (destrin, actin depolymerizing factor)
- PCBP2 (poly(rC) binding protein 2)
- YWHAZ (tyrosine 3-monooxygenase/tryptophan 5-monooxygenase activation protein zeta)
- TOP1 (DNA topoisomerase I)
- NAP1L1 (nucleosome assembly protein 1 like 1)
- RPS11 (ribosomal protein S11)
- RPL32 (ribosomal protein L32)
- VEGFA (vascular endothelial growth factor A)
- GATA3 (GATA binding protein 3)
- RPS4X (ribosomal protein S4 X-linked)
- ITGA2 (integrin subunit alpha 2)
- CXXC5 (CXXC finger protein 5)
- PRRC2C (proline rich coiled-coil 2C)
- RPL34 (ribosomal protein L34)
- EEF1G (eukaryotic translation elongation factor 1 gamma)
- YWHAB (tyrosine 3-monooxygenase/tryptophan 5-monooxygenase activation protein beta)
- LMNA (lamin A/C)
- CALD1 (caldesmon 1)
- RPS27A (ribosomal protein S27a)
- H3-3B (H3.3 histone B)
- FXR1 (FMR1 autosomal homolog 1)
- RPL7 (ribosomal protein L7)
- ERC2 (ELKS/RAB6-interacting/CAST family member 2)
- TOMM20 (translocase of outer mitochondrial membrane 20)
- KHDRBS3 (KH RNA binding domain containing, signal transduction associated 3)
- MEF2A (myocyte enhancer factor 2A)
- MACF1 (microtubule actin crosslinking factor 1)
- RPS25 (ribosomal protein S25)
- RPS24 (ribosomal protein S24)
- SET (SET nuclear proto-oncogene)
- RPS14 (ribosomal protein S14)
- MMAB (metabolism of cobalamin associated B)
- MAN1A1 (mannosidase alpha class 1A member 1)
- SEPTIN7 (septin 7)
- ARPC2 (actin related protein 2/3 complex subunit 2)
- NPM1 (nucleophosmin 1)
- ANGPTL4 (angiopoietin like 4)
- NRIP1 (nuclear receptor interacting protein 1)
- PRPF40A (pre-mRNA processing factor 40A)
- NFAT5 (nuclear factor of activated T cells 5)
- LOC102724023 (glutamine amidotransferase class 1 domain containing 3B)
- YWHAE (tyrosine 3-monooxygenase/tryptophan 5-monooxygenase activation protein epsilon)
- KHDRBS1 (KH RNA binding domain containing, signal transduction associated 1)
- RPL9 (ribosomal protein L9)
- FMN1 (formin 1)
- HLA-A (major histocompatibility complex, class I, A)
- ATP2B4 (ATPase plasma membrane Ca2+ transporting 4)
- PLOD2 (procollagen-lysine,2-oxoglutarate 5-dioxygenase 2)
- FHL2 (four and a half LIM domains 2)
- ANXA2 (annexin A2)
- NFE2L2 (NFE2 like bZIP transcription factor 2)
- ACTG1 (actin gamma 1)

Decreased expression (100):
NRG1, LSAMP, IGF2, VCL, NREP, FRMD4A, NALF1, SYT1, MAPK10, TRIB2, MSI2, RAD51B, PTPRM, DNAH14, ZBTB20, RBMS3, THSD4, ZNF804A, COL3A1, CUX1, GPC5, STK38L, HSPA5, NUFIP2, DLC1,
CADM1, FNDC3A, CPED1, GREM2, TTC17, GULP1, RNF150, MBD5, GSE1, LRP1B, PTPN13, IL1RAPL1, IGF1R, ANTXR1, KCTD16, CANX, HSP90B1, CDK6, KCNIP4, PBX1, MEIS2, RPTOR, MTHFD1L, PTPRD, TET1,
BMPR2, LPP, DENND1A, RALYL, TRMT11, CEP95, TULP4, ASPM, CACNA2D1, SBF2, FNDC3B, HM13, MDM2, TPM1, ZSWIM6, SMYD3, CNTN4, INTS6, KCNQ5, CNOT1, SPAG16, ZC3H11A, HERPUD1, IARS1, UNC5C,
PLEKHA5, NAV2, PRKCA, AUTS2, FNBP1, EXT1, SLC39A11, PTPRG, STARD4, ANK2, COL1A1, THBS1, ST6GALNAC3, PTGS2, BCAS3, NR4A3, KCNT2, VAV2, EGR1, RAP1B, SENP6, TANC2, VMP1, TAS2R14, GLCCI1

Gene set: Bentamapimod_CHP-212
Bentamapimod perturbation in CHP-212 cell line (Tahoe Therapeutics)
